CRCGN010_HEPG2_24H:K22
Homo sapiens, Harmonizome dataset Carcinogenome Chemical Perturbation Carcinogenicity Signatures

p,p'-dichlorodiphenyl sulfone 5.05 um perturbation at 24 h in HEPG2 (Carcinogenome)

Set type: small molecule perturbation
Association: gene-small molecule perturbation associations by differential expression of gene following small molecule perturbation
Measurement: gene expression by L1000 assay

Increased expression (33):
LCN2, CDPF1, PNKP, P4HTM, ABCC5, IL1B, NOTCH1, MSRA, MAP7, NUDT9, PPARG, CXCL2, SMARCD2, LPAR2, SLC27A3, SSBP2, PLSCR1, HSPA8, PMM2, GADD45A, DIPK1A, GTF2F2, SATB1, IGHMBP2, G0S2,
MRPL12, CEBPZ, MGA, SIRT3, RIC8A, ZNF276, ZFP36, TREM1

Decreased expression (46):
- GNAS (GNAS complex locus)
- CCNB2 (cyclin B2)
- HACD3 (3-hydroxyacyl-CoA dehydratase 3)
- TRIB3 (tribbles pseudokinase 3)
- TARBP1 (tRNA guanosine 2 -O-methyltransferase TARBP1)
- HERPUD1 (homocysteine inducible ER protein with ubiquitin like domain 1)
- CNDP2 (carnosine dipeptidase 2)
- TLR4 (toll like receptor 4)
- RPS4Y1 (ribosomal protein S4 Y-linked 1)
- NGRN (neugrin, neurite outgrowth associated)
- IARS2 (isoleucyl-tRNA synthetase 2, mitochondrial)
- CDC20 (cell division cycle 20)
- DDX3Y (DEAD-box helicase 3 Y-linked)
- DNTTIP2 (deoxynucleotidyltransferase terminal interacting protein 2)
- MAP4K4 (mitogen-activated protein kinase kinase kinase kinase 4)
- PPOX (protoporphyrinogen oxidase)
- SLC7A5 (solute carrier family 7 member 5)
- SESN1 (sestrin 1)
- CAMTA1 (calmodulin binding transcription activator 1)
- ZW10 (zw10 kinetochore protein)
- ACAA1 (acetyl-CoA acyltransferase 1)
- EDEM1 (ER degradation enhancing alpha-mannosidase like protein 1)
- FIS1 (fission, mitochondrial 1)
- SLC30A10 (solute carrier family 30 member 10)
- RAI14 (retinoic acid induced 14)
- DHX16 (DEAH-box helicase 16)
- HPS6 (HPS6 biogenesis of lysosomal organelles complex 2 subunit 3)
- SENP6 (SUMO specific peptidase 6)
- BTBD8 (BTB domain containing 8)
- SSTR2 (somatostatin receptor 2)
- CYP7B1 (cytochrome P450 family 7 subfamily B member 1)
- NCAM2 (neural cell adhesion molecule 2)
- RSRC1 (arginine and serine rich coiled-coil 1)
- PSMA4 (proteasome 20S subunit alpha 4)
- CRYGB (crystallin gamma B)
- RBMY1J (RNA binding motif protein Y-linked family 1 member J)
- AGPAT1 (1-acylglycerol-3-phosphate O-acyltransferase 1)
- TMEM158 (transmembrane protein 158)
- ST8SIA1 (ST8 alpha-N-acetyl-neuraminide alpha-2,8-sialyltransferase 1)
- NELFE (negative elongation factor complex member E)
- CYP3A43 (cytochrome P450 family 3 subfamily A member 43)
- ZFY (zinc finger protein Y-linked)
- PRH1-TAS2R14 (PRH1-TAS2R14 readthrough)
- RRAGB (Ras related GTP binding B)
- PYHIN1 (pyrin and HIN domain family member 1)
- KIAA0408 (KIAA0408)
